# Rat diaphysealfemoralcallus 26 weeks vs 52 weeks GDS1995 aging:117

Organism: Rattus norvegicus
Source: Enrichr library Aging Perturbations from GEO
Set type: genes differentially expressed between older and younger samples
Resource: http://www.ncbi.nlm.nih.gov/geo/

Up-regulated or higher (444):
Igfbp6, Uba52, Ucp2, Rap1b, Ppp2r5a, Adcy2, Svil, Apoa4, C1qb, Hbbl1, Rpl39, RT1-A, Vmp1, Asb2, Sparcl1, Stmp1, Olr1469, Tubb5, Npm1, Kars1, Bud31, Hspb1, Gsta1, Cd82, Col12a1,
Dapk2, Mrfap1, Cd74, Zfp36, Ctsl, Fxyd1, Lum, Aldoa, Klhl41, Ppp2ca, Alas2, Capn1, Fau, Metap2, Cd59b, Mt2, Rps19, Plaur, Eef2, Serping1, Ctbp1, Junb, Zfp36l1, Snrnp70, Aldh1a1,
Pea15, Nat2, Id3, Rsad2, Myl6b, Taldo1, Atp2a2, Hspe1, Rara, Paics, Thbs4, Igf1, Nsfl1c, Papss1, Colq, Ywhab, Ibsp, Mt1a, Hmga1, Tpsab1, Emd, Dab2, LOC257642, RT1-CE12, Calr,
RT1-T24-4, Ppp2r1a, Canx, Ptms, Ckb, Gstp1, Hnrnpab, Arf4, Grina, Ube2b, Arf5, Cd36l1, Slc25a17, LOC499355, Ldhb, Rps21, Pdha1, Aprt, Prdx2, P4ha1, Scd, Atp6v0c, Rpl36al1, B2m, Sri,
Trappc6b, Ifitm3, Pfn1, Myh7, Sdc2, Myl3, Tmem47, H3f3b, LOC366772, Taf10, Pip4p1, Psme1, Pttg1, Atp5pb, Tmed2, Mgp, Arf6, Txn2, Rabac1, Aqp1, Myl2, Bgn, Cfd, Mmp14, Aldh1a7,
Spry1, Defa5, Btg2, mt-Nd5, Smpx, Ppp1cc, Tcn2, Ppp1ca, Mcpt8l2, C4b, Maz, Gpx4, Serpine1, Loxl1, Hmox1, C7h22orf23, Ckm, Slc25a3, Cma1, Slc3a2, Fabp3, Calu, Ckmt2, Timp2, Cdc42,
Idh2, Aebp1, Rps23, Snd1, Fmod, Tnni1, Lgals9, Cryab, Myh6, Lcn2, Runx1, Dhx9, Gusb, Sdc4, Eaf1, Rack1, Crtap, Cavin3, Psap, Helz, Myl6, Rpl7a, Cxcl14, Aph1a, Rpl19,
Pmp22, Rps3a, Gabarapl2, Mmp13, Myl12a, Ralgds, Prdx3, Morf4l2, Unc50, Vcp, Ubc, Comp, Gns, Gpx1, Hbe2, Crispld2, Arf1, Slc29a1, Auh, Cd9, Anxa2, Selenop, Capns1, Fcgrt, Slc25a51,
Eloc, S100a8, Capg, Hnrnpk, Rpl24, Lypd8l1, S100a9, Clec11a, Ftl1, Mfge8, Lep, Ptov1, Slc4a1, Rab11b, Slc25a1, Bacc1, Arpc4, Rnh1, RT1-A2, Tspan3, Basp1, Prdx1, Rps15, Mapk3, Psmd2,
Dusp1, Tpsb2, Egr1, Dynlrb1, Ak1, Pkm, Fabp6, RT1-Da, Anapc5, Rgs14, LOC687048, Matr3, C5ar1, Nucb1, Bnip3l, Actg1, Eif2b2, Tf, Stxbp1, Adissp, Rpl37, Cav1, Atp6ap1, Ratnp-3b, Nedd4,
Cox4i2, S100a4, Spp1, Gng10, Atp6v1f, Ccng1, Ywhaz, Col5a1, Ceacam4, Oaz1, Myl9, Fabp4, Gja1, Ctsh, Tagln, Fam234a, Arsb, Csrp2, Arpc1b, Pf4, Ctss, Ctsd, Lta4h, LOC100362543, Tjp1,
Fos, Col3a1, Tsc22d1, Copz1, Rpn2, Tmem255b, Sod1, Rps24l7, Apoe, Fat1, Tnnt3, Eef1a2, Itm2b, RT1-DOa, C1r, Cd81, Timp1, Gng11, Psmb3, Clta, Nr4a1, Errfi1, Anxa5, Ap1s1, Elob,
H19, Clu, Mpc1, Gaa, Cox7a2l, Crip2, Hmgb1-ps33, Hba-a3, Mgst1, Hadhb, Plec, Chrna1, Gabarap, Lamc1, Sdcbp, Rps9, Kctd13, C1s, Rps8, Tmed10, Pgam1, Hnrnpf, Tnn, Rpl22, Hp,
Ctsb, Myl12b, Ca3, Thrsp, Rplp0, Lox, Dcaf6, Sec61b, Cox8a, Eif2s3, Calm2, Acta2, Tpt1, Rpl9, Lyz2, Rps14, Itgb1, Tspo, Rps7, Lgals3, Plau, Tnc, Plpp1, Calm1, Btg1,
Bsg, Rpl27, H1f0, F2r, Lgals3bp, Ltbp1, Mmp2, Tcp11l2, Tmsb4x, Prkcg, Trim54, Atp5pf, Ppt2, Rhd, Gas6, Pdyn, Csnk2b, Ddx3x, Rps3, Rpl4, Tmem59, HNRNPA3-PS1, Mgst2, Cstb, Csrp1,
P3h4, Nek7, Serpine2, Lpl, Fth1, Ddr1, Acaa2, Ninj1, Psmd11, Becn1, Sdha, Plod2, Gda, Rps17, Rps10, Hmgb2l2, Stk10, Ptp4a1, Dcn, P4hb, Rpl36, Dlg4, Glul, RT1-CE16, Hibadh,
Ndrg2, Ptma, Rt1-ec2, Rpl6, RGD1562409, OLR1696, Rhob, Tuba1b, LOC100364212, Rpl10, Gnai2, Klf6, Mat2a, Flot2, Tmbim6, Ppp1cb, Fstl1, App, Dad1, Rpl29, LOC100361879, Rab12, Ssr3, Postn, ZH16,
Plod1, Np4, Tuba1c, Mcpt1, Cpt1b, Ncoa4, Padi4, Tln1, LOC683399, Ube2j2, Fn1, Rab11fip3, Grn, Rab10, Tpi1, Emb, Gstm2, Eno3, Ehd4

Down-regulated or lower (155):
Neb, Ybx1, Ubb, Rps11, Myh1, Cd63, Hsp90ab1, Selenow, LOC100363434, Rps4x, Gpx3, Rpl18a, Cst3, Schip1, Hbb-b1, Rpl30, Acp5, Pls3, Rpl13a, Rpl10a, Rpl41, Pvalb, Igh-6, Des,
Acta1, Psma6, mt-Cytb, Nme2, Map2k2, Rpl26, Fyn, Rpl8, Atp2a1, Rpl12l2, Atp5f1e, Uqcrfs1, Rpl15, Atp5f1d, Eef1a1, Crp, Rps16, Zfp106, Col1a2, Vim, C1qbp, Mdh1, Tuba1a, Eif4e2, Cox4i1,
Tpm2, Ahnak, Gnas, Sparc, Coxfa4, Cox7a2, Cox5b, Myh3, Rabggtb, Lgals1, Ndufa8, Rpl31, Ndufb8, Tnni2, LOC100361259, Col1a1, Slc25a4, Rpl27a, Ndufb5, Myh2, Rpl23, Casq1, Alpl, Rpl11, Rpl17,
Hspb6, Cox5a, mt-Nd1, Eif4g2, Cyba, Uqcrc2, Rps26, Ndufs6, Nxf1, Serpinh1, Ptp4a2, Ndufb3, Ldha, Cd72, Ndufb2, Rpl17-ps1, Rps2, Rps6, mt-Co2, Rps29, Pdlim3, mt-Co1, Akr1a1, Rpl23a-ps20, Atp5f1a,
Nfix, Mt3, Gapdh, mt-Nd4, Ptgis, Rps18, Psmb4, Ctsk, Atp5f1b, Tpm1, Hspa8, H2az1, Lmna, Klk1, Cpe, Myh4, mt-Co3, Pmepa1, Col5a2, Atp5po, Pth1r, Mmp9, Pabpc4, Mybpc2, Slc4a2,
Dnm1, Tnnc2, Cox6b1, Atp5f1c, Ndufb10, Ptprs, Serinc1, Ndufa9, mt-Atp6, Cct3, Cox8b, Nktr, Klhdc3, Myl11, Ndufv2, Mgst3, Tmsb10, Bglap, Mybpc1, Rpl32l3, Rcn3, Ndufs7, Ndufa3, Cyc1, Rpsa,
Rps27a, Rps12, Ighg1, Apex1, Set, Rps5

Study: GDS1995
